Gene set: BRD-K70792160_Akt inhibitor X_MCF7_6.0_h_24.0_um
Species: Homo sapiens
Database: Harmonizome dataset LINCS L1000 CMAP Signatures of Differentially Expressed Genes for Small Molecules
Set type: small molecule perturbation
Association: gene-small molecule associations by differential expression of gene following small molecule perturbation
Measurement: gene expression by L1000 assay

Increased expression (24):
- INSIG1 (insulin induced gene 1)
- SCD (stearoyl-CoA desaturase)
- CCNG2 (cyclin G2)
- SLC2A6 (solute carrier family 2 member 6)
- IDI1 (isopentenyl-diphosphate delta isomerase 1)
- HMGCS1 (3-hydroxy-3-methylglutaryl-CoA synthase 1)
- MSMO1 (methylsterol monooxygenase 1)
- DHCR7 (7-dehydrocholesterol reductase)
- CST3 (cystatin C)
- CDK19 (cyclin dependent kinase 19)
- IGHM (immunoglobulin heavy constant mu)
- ME1 (malic enzyme 1)
- CCR7 (C-C motif chemokine receptor 7)
- DUSP4 (dual specificity phosphatase 4)
- KLHL24 (kelch like family member 24)
- GEM (GTP binding protein overexpressed in skeletal muscle)
- CXCL1 (C-X-C motif chemokine ligand 1)
- GRN (granulin precursor)
- FADS2 (fatty acid desaturase 2)
- CYP51A1 (cytochrome P450 family 51 subfamily A member 1)
- FADS1 (fatty acid desaturase 1)
- FASN (fatty acid synthase)
- ANKRD10 (ankyrin repeat domain 10)
- FDFT1 (farnesyl-diphosphate farnesyltransferase 1)

Decreased expression (7):
- 1060P11.3
- CFH (complement factor H)
- COL5A2 (collagen type V alpha 2 chain)
- ID1 (inhibitor of DNA binding 1)
- JPT1 (Jupiter microtubule associated homolog 1)
- PRPF4 (pre-mRNA splicing tri-snRNP complex factor PRPF4)
- SERPINB9 (serpin family B member 9)
